Organism: Homo sapiens
Source: Enrichr library RNA-Seq Disease Gene and Drug Signatures from GEO
Set type: genes differentially expressed between conditions of a GEO RNA-seq study
Resource: http://www.ncbi.nlm.nih.gov/geo/

Up-regulated or higher (496):
ABCA12, ABCA5, ACAP3, ACIN1, ACOX1, ADAM8, ADAMTS4, AFDN, AHRR, ALAS1, ALDH1A3, ALOX12B, ALS2CL, AMPD3, ANKLE2, ANKRD22, ANO9, ANXA1, ANXA8, AP000769, AP1G2, APOBEC3A, AQP3, ARC, ARGLU1,
ARHGAP29, ARHGEF4, ARL5B, ARRDC3, ARRDC4, ASPRV1, ATG16L2, ATG2A, ATG9B, ATOSA, ATP2B4, ATP6V1C2, B4GALNT3, BAZ2A, BCL6, BICDL2, BIRC3, BLMH, BNIPL, BTAF1, BTG2, CA2, CALCOCO1, CALM2, CARD14,
CCDC186, CCL20, CCN1, CCNL1, CCNL2, CD24, CD46, CDHR1, CDK5RAP3, CDSN, CEACAM1, CEBPD, CENPT, CFLAR, CHI3L1, CIART, CLDN4, CLK1, CLK3, CNFN, COL16A1, COL5A3, COL7A1, COMP, CPA4,
CRYAB, CSNK1E, CWC25, CXCL1, CXCL2, CXCL3, CXCL5, CXCL8, CYP1A1, CYP1B1, CYTH1, DBP, DCUN1D3, DDX17, DDX39B, DDX3X, DDX5, DENND2C, DHRS1, DLX3, DMKN, DNAJA1, DNAJA4, DNAJB1, DNAJB6,
DOCK6, DSC1, DSG1, DSG3, DUOX1, DUOXA1, DUSP1, EFNA1, EGR1, EGR3, EHF, EIF4A2, EIF4A3, ELF3, ELOVL1, ELOVL4, EMP1, EPHB3, EPN3, EPS8L1, EPS8L2, ERBB2, ERBB3, EREG, ETS2,
EVPL, EWSR1, EXPH5, F2RL1, FAM157A, FAM193B, FBXW7, FCHSD1, FDPS, FEM1C, FGF2, FGFBP1, FGFR3, FLG, FLG2, FNBP4, FOSB, FRMD4B, FTL, FUCA1, FUS, G0S2, GABRE, GADD45B, GBA2,
GDA, GLTP, GOLGA8A, GOLGA8B, GPAT3, GPCPD1, GPRC5A, GRB7, GRHL1, GRHL3, GSDMA, GTF2I, GTF2IP1, H1-0, H1-2, H2AC18, H2AC6, H2AC8, H2BC18, H2BC21, H2BC26, H2BC5, H2BC8, H3-3A, HBEGF,
HCAR2, HCAR3, HECTD1, HERC2P2, HES1, HIP1R, HLA-B, HNRNPA1, HNRNPD, HNRNPDL, HNRNPH1, HOPX, HP1BP3, HSP90AA1, HSP90AB1, HSPA1A, HSPA1B, HSPA2, HSPA6, HSPA7, HSPA8, HSPH1, ICAM1, IER2, IER3,
IER5, IFFO2, IGFBP4, IL1A, IL1RN, IL20, IL24, IL36G, IL6, IRF1, IRF6, IST1, ITGA2, ITSN2, JMJD1C, JMJD7-PLA2G4B, JMY, JUN, JUNB, KANK1, KDM3A, KHDC4, KIFC2, KLF11, KLF4,
KLF5, KLF9, KLK6, KLK7, KLK8, KPLCE, KPRP, KRT1, KRT10, KRT2, KRT23, KRT37, KRT6B, KRT6C, KRT7, KRT80, LAMC2, LCE2A, LCE2B, LCE3E, LENG8, LIF, LMO7, LORICRIN, LPAR6,
LTF, LUC7L3, LY6D, LY6G6C, LYNX1, LYPD3, LYPD5, MAB21L4, MAFB, MAFF, MAN2C1, MAP3K8, MAP3K9, MAP7D1, MAPK6, MAPK8IP3, MARCKSL1, MARF1, MASP1, MAST4, MBD1, MIDEAS, MINK1, MMP1, MMP10,
MMP9, MNMIP1, MORC3, MT-ATP6, MT-ATP8, MT-CO1, MT-ND1, MT-ND2, MT-ND4, MT-ND4L, MT-ND5, MT1X, MTA2, MTND4P12, MTRNR2L1, MTRNR2L12, MTRNR2L6, MTRNR2L8, MXD1, MYC, MYO15B, MYO18A, NARF, NBEAL2, NBPF19,
NBPF9, NCOA7, NDEL1, NFE2L2, NFKBIA, NFKBIZ, NKTR, NPEPPS, NPIPB5, NPLOC4, NR1D1, NR4A1, NR4A2, NRARP, NXF1, OASL, ODC1, OGA, OGT, OLFM2, OVOL1, PABPN1, PCF11, PCGF3, PELI1,
PER1, PGGHG, PI16, PIM1, PIM3, PLA2G2F, PLA2G4B, PLA2G4E, PLAU, PLBD1, PLCXD1, PLD2, PLEC, PLEKHG5, PLEKHH3, PMAIP1, PNISR, PNN, PNRC1, PPL, PPP1R15A, PPP1R15B, PPP4R3A, PPTC7, PRDM1,
PRNP, PROM2, PRR9, PTGES3, PTGS2, PTMA, PTPN12, RAB11FIP1, RAPGEFL1, RASAL1, RASGEF1B, RBBP6, RBM25, RBM3, RBM33, RBM39, RBM5, RBM6, RCOR1, RDH13, RELCH, RESF1, RGPD6, RGS16, RGS5,
RHBDF1, RHOV, RNF19B, RORA, RP11-206L10, RP11-371A22, RP11-641D5, RPL9, RPS16, RSRC2, RSRP1, S100A2, S100A8, S100A9, SBSN, SCNN1A, SCNN1D, SELE, SEMA7A, SERPINA12, SERPINA3, SERPINB1, SERPINB13, SERPINB2, SERPINB3,
SERPINE2, SERPINH1, SF3B1, SFPQ, SGK1, SH3BP2, SH3GLB2, SLC20A1, SLC25A37, SLC26A2, SLC28A3, SLC34A2, SLC37A2, SMOX, SMTN, SNX9, SOCS3, SPINK5, SPRR1A, SPRR2A, SPTBN2, SREK1, SRRM1, SRRM2, SRRT,
SRSF11, SRSF2, SRSF3, SRSF5, SRSF6, STAB1, STRN, SULT2B1, SYNJ2, TACSTD2, TAF1D, TENT5B, TFAP2A, TGM1, TGM3, THBD, THBS1, THBS2, TIPARP, TJP2, TM4SF1, TM7SF2, TMEM184A, TMEM40, TMPRSS13,
TNC, TNFAIP2, TNFAIP3, TNFAIP6, TNFAIP8, TNFRSF14, TNFRSF25, TPCN1, TPT1, TRA2A, TRA2B, TRIM28, TRPV3, TSC22D3, TTLL3, TUBG2, TXNRD1, UBA6, UBE2H, UGCG, ULK1, UPP1, VMP1, VSIG10L, VWF,
WASH5P, WASH6P, WDR26, WEE1, WFDC12, WSB1, WTAP, YOD1, YPEL3, ZBTB43, ZC3H11A, ZC3H12A, ZFAND5, ZFC3H1, ZFP36, ZFP36L2, ZMYM2, ZNF207, ZNF217, ZNF750, ZSWIM8

Down-regulated or lower (498):
LGALS1, GFPT1, PFN1, SLC2A1, CALM1, HNRNPC, CD68, RPS19, TMED7, HSP90B1, SSR1, EPRS1, PDIA4, RAB11FIP5, PMEL, SERPINE1, SLC3A2, AARS1, SCARB2, ALDH2, CD276, B2M, IRF2BP2, PFKFB3, GJB2,
TLN1, SON, RNF187, EEF2, AHNAK, RPS11, FLNB, EGFR, RPLP1, NDRG1, IFIT3, LRP1, SESN2, TMED9, G3BP2, PTP4A1, SPRR2E, IFI16, AK4, DCD, ABL2, RSAD2, PDIA6, YAP1, CLIC4,
SPTBN1, IVL, HNRNPK, RACK1, RPL4, ATP5F1B, FSCN1, TUBA1B, COXFA4L2, CTNND1, RPS8, FBLN2, NUPR1, GNAS, WARS1, ZNF395, CTNNB1, KIRREL1, RPL37A, DSC3, FN1, RPS5, MTCO3P12, TIMP3, SLC31A1,
HLA-DRA, STAT1, RPL27, SQSTM1, HILPDA, SLC16A3, PDIA3, RAB7A, RPLP0, HIVEP2, CTSL, ETS1, S100A11, LARP1, P4HA1, PPIB, PPP2R1A, RPL30, IDS, TUBB6, HLA-A, IFI27, RHCG, CD63, FLT1,
TRIB3, TAGLN2, RTN4, PRRX1, VDAC1, PKM, ZDHHC9, SLC6A6, SNX33, JAK1, CSTB, EIF4A1, ILRUN, GNS, CDH3, ANXA2, VIM, BNIP3L, EIF1, CRABP2, H3-3B, KRT14, PTTG1IP, STT3B, TMEM123,
GARS1, PFKP, MAP1LC3B, S100A7A, RPS4X, RPS6, MAP4, ATP1A1, GM2A, MXI1, HYOU1, EGLN1, RPL13, MTPN, KCTD11, C1S, KMT2D, HMOX1, GAPDH, BHLHE40, LMAN1, PTEN, UBR4, PCBP2, ZMIZ1,
LGALS7B, MGLL, DST, UBA52, P4HB, ARLN, YWHAE, CD44, SRPRA, LAMP1, PTX3, HLA-C, IQGAP1, KRT86, OAS2, XPOT, SCD, HERPUD1, YWHAB, RPL27A, CLIC1, RPL32, ATP6V1B2, DCN, SURF4,
SLC16A1, IFI6, RPS3A, SOD2, LAPTM4A, RPL41, CALR, RNF10, ATP1B1, CALML3, FLNA, EHD2, CTSK, PGAM1, LGALS3, RHOA, RPL9P8, EIF3C, TMSB4X, CLTC, SACK1G, SEL1L, SPRR2D, LDHA, RPL23A,
COL17A1, SDCBP, SLC25A6, IGFBP5, ACLY, KCTD20, SPRR2B, RPS14, ELL2, BTG1, CANX, TUBB, CASP14, TNS1, COL6A1, RPL29, SLC43A3, EEF1G, ANO6, PSAP, IGF2R, CALU, FADS2, HSPG2, SLC38A2,
ERRFI1, WASF2, TCHH, ALDOC, ACTR2, APLP2, LRRC8A, GJA1, GANAB, SFN, ACTG1, PKD1, SH3BGRL3, TMEM45A, EGLN3, TPI1, VDAC2, SLC7A1, FABP5, PGK1, BPNT2, NCOR2, ITGA6, XRCC6, TGFB1,
MT2A, ARHGDIA, EEIG1, GNAI3, NECTIN1, TIMP1, YWHAQ, MX1, CNOT8, FRMD6, BZW1, ADAR, DDIT4, YBX3, ALDOA, SACK1A, MPZL1, PPP1CB, HSPA9, DYNC1H1, OAS3, IL6ST, TPBG, RAD23B, MME,
MMP3, APP, SPRR2F, KRT6A, COL6A2, BSG, GJB6, CXCR4, FOS, SPRR2G, DDR2, VAT1, ANXA5, COL3A1, RPL13A, SH3GL1, HK1, RPL12, TMED2, RPL34, NUP58, MT-CO2, RPL37, SEC61A1, SLC6A8,
SLC39A6, ZNF385A, MYO10, MEDAG, FTH1, MXRA5, FASN, COL1A1, DPYSL2, COL6A3, ZFP36L1, TYRP1, PI3, RPS23, EIF5A, RPL31, PALM2AKAP2, RPL11, TMED10, LRRC15, ATF4, MAGT1, SPIN4, POLR2A, ARCN1,
CD74, SLC39A14, MMP14, MYH9, ESYT1, BNIP3, MMP2, CH507-42P11, PABPC1, DCT, EIF4G1, PLIN2, JCAD, FAM120A, ABI3BP, SYNCRIP, BLTP2, MIF, CAVIN1, STAT3, SH3BP5, PCBP1, RPS2, CIC, PEA15,
S100A7, CDCP1, SIAH2, RPS10, DPP4, NIBAN1, PPIF, PERP, KRT71, TUBA1A, S100A10, EPN1, TUBA1C, VEGFA, EZR, MGAT1, ACTR3, CNBP, NCCRP1, RPL39, SARS1, P4HA2, AEBP1, UBC, CAST,
RPL28, CD9, MUCL1, HDLBP, TMBIM6, GBE1, ARF1, GPI, CRKL, ENO1, RPSA, NFE2L1, GREM1, AHNAK2, PRG4, RPLP2, RPL15, TP63, RPS29, GSN, GDI2, FADS1, ITPRIP, NECTIN4, TRIM29,
SLC9A1, EIF4H, HSPA5, RPL10, CSDE1, PXN, IL1R1, SDC1, BCAP31, CDKN1A, RPL3, EIF4G2, PPIA, GHITM, HK2, RAB6A, LAMC1, RPS12, SPARC, MAF, KRTDAP, RPL18A, SLC1A5, EPAS1, RPL8,
LRRC32, LOX, IFITM3, KRT5, RPL5, LRRC75A, COL1A2, NAV2, CTSD, SPRR1B, ADM, RPS18, MT-ND3, GNB1, SERPINB5, LRRFIP1, RPL7, NOTCH2, KDM7A, SNX3, PPP1R14C, FOSL2, OSBPL8, DSP, MKNK2,
JUP, PJA2, YWHAZ, ACSL1, CST3, C1R, TRAM1, RPL7A, CCNI, PGF, TMSB10, FGFR1, FKBP1A, LAMP2, MSN, RPN1, ERO1A, CA12, RPL10A, AC004057, HUWE1, ITGB3, PTPRF, YBX1, SYNPO,
SERP1, SH3PXD2B, CCDC80, MLEC, STT3A, CTSB, ANGPTL4, RPL19, DAB2, LGALS7, GJB3, MACF1, GPNMB, TM9SF3, TGFBR2, CAV1, RPS3, TMBIM1, UGP2, KRT16, ITGB1, RPS27A, RPS26

Gene list: FICZ Skin Biopsy (Lesion) 16hrs GSE47944
Study: GSE47944
